CPC019 A549 24H-BRD-K91145395-10.0
Homo sapiens, Enrichr library LINCS L1000 Chem Pert

Set type: genes differentially expressed after treatment with a drug or compound
Resource: https://clue.io/

Up-regulated or higher (145):
ZXDC, ARHGAP33, MEST, DEFB1, H4C4, AKR1B1, ANK1, DNAH6, COL1A1, ERAP1, EPN2, BLNK, CNMD, RPS6KA1, AOX1, TMEM223, KIF22, ILK, CARMIL1, LMX1B, ELK4, DIRAS3, FUBP1, AGO2, NOS3,
DDIT4, ALX3, ATP5F1D, RTN3, DNAJC6, BHLHE40, MAGOHB, LEPR, CGREF1, ATP6V0A2, FBLN1, GPC4, AAGAB, ALG12, ARAP2, CGGBP1, HNRNPAB, CAV2, CCL5, PRPF18, EMC7, HDAC6, CHMP1B, CROCCP3, RUVBL1,
DCAF11, NRF1, ATF2, AQP1, GTF2H2B, AURKA, ZXDB, CDY1, CHD3, CELF2, ASCL3, AHR, CDC25B, PPFIBP2, EHD1, HNRNPM, FAM149B1, BICD2, ADD3, NCR1, CTAGE11P, KCNJ3, CCDC15, ATP1A1, ESYT1,
DPT, ETAA1, ABI2, TAX1BP1, ATG9A, CCND1, JPT2, ATXN2L, H2BC8, MTMR7, CD4, ADCY1, CCDC106, KBTBD2, EN2, FAM234B, FKBP1A, HESX1, TATDN2, DBH, PIK3R4, IL22RA1, CD63, MTCL1, ATP6V1D,
BLCAP, EIF1AX, CD44, NNT, ATP2B1, LAMB4, XBP1, EPB41L3, CYP3A43, CIB2, RUSF1, DSP, CD40, KAZALD1, SPAG7, CNPY2, ADM, LMO4, KCNK15, CLEC4M, HTR5A, NPC1, SH3BP5, DST, TALDO1,
CEP72, CREB3L1, BMP3, DKK3, TANC2, CLDN7, BLOC1S1, CCR9, CCND2, CA4, ACTL8, ARHGAP19, CDC14A, THY1, EHMT1, COMMD4, FOSL1, ASMT, ARHGAP22, GNAT1

Down-regulated or lower (57):
FRZB, DKC1, APAF1, ASS1, FASTKD1, ARID5A, ASB1, ZNF79, FAT1, CHRNA3, NENF, DNAJC4, EIF4G1, ATP5MJ, TIMM17B, IL1R1, CRB1, NIBAN1, GRID2, GM2A, NTRK2, C2CD2, CSGALNACT2, CELF2, GARRE1,
GFI1B, PRL, ANKRD36BP2, CLTA, CDK16, OGDH, STAT5B, CDKL5, DEGS1, ANKLE2, COL11A1, OXCT1, PTPRC, C11orf71, MAPKBP1, ANKRA2, CIZ1, GTF2E2, CD86, PLEKHH3, H4C3, COL10A1, KAT7, H2AC8, DPY19L2P2,
ADCK2, DAXX, THPO, PTK2B, PROS1, TOR1A, APPBP2
